# Survey Rearrangements Bcl2L14-Etv6 Fusions GSE120919 1

Organism: Homo sapiens
Source: Enrichr library RNAseq Automatic GEO Signatures Human
Set type: genes differentially expressed between conditions of a GEO RNA-seq study

Up-regulated or higher (250):
DIP2A, FAM111B, SYTL2, ELFN2, FBXO32, MGAT5B, MUCL1, BMF, ATG9B, KRT16, GBP3, SPOCK1, H2AC13, H1-2, VWF, WNT7A, GOLM1, LPIN2, SON, ATP2A3, SLC16A2, PTPN18, INPP4B, SLC9A7, WNT11,
PRMT2, PAQR7, KIAA1549L, ACER2, SPHK1, H2BC12, MT-ND6, TCN1, MGLL, RDX, LY6D, NDUFB6, CKB, UNC5CL, PITX1, ABLIM3, TMSB10, MAF, XG, DGAT2, CST6, EHF, GPD1L, GLUL, AMMECR1,
GGT1, HSD17B4, BCAS1, ZNF185, APOL1, MAGI3, SDCBP2, UBAP2, NLRC5, TP53INP2, FRMD6, RRM2, PRLR, AC005077.14, SULT1A4, SH3BGRL, PFN2, LYPD3, UBE2G2, PADI2, DOCK11, H2BC21, OLFML3, TRAK2, AIFM3,
SYT8, SEMA5A, GPR107, ZNF703, TENT5A, QSOX1, VAV2, FOS, DENND4C, CYP26B1, FYCO1, HSPB8, LIMK2, ST6GALNAC2, ANKRD65, PARP9, CLIC3, KRT5, CASP14, B4GALT1, VWA5A, MT1X, DOP1B, PKM, TMEM109,
ANXA4, CDKN1A, SUSD6, GCNT2, MAMLD1, CD109, CDH16, VAV3, DIP2B, SH3TC2, PSMG1, ATP2B4, PRR15L, TMEM164, DDI2, SOD1, CRYBG2, DNAJA1, HES2, ITM2C, PTPRU, HSD11B2, MIMS2, PLA2G4F, SH3BGRL2,
PODXL, ATP6V1B1, SNX29, RALGDS, PDZK1, CISH, CAPS, SELENOP, SDC1, EYA2, PXMP4, PLAAT4, MINDY1, FAM78A, PARP12, PEX11A, TTC3, LPCAT1, DENND2C, TOMM5, ABHD6, ADGRL2, GALNT14, CD274, PLXND1,
TM7SF3, OLFM1, ADGRF5, H3C10, RTL8B, A2ML1, ANO1, KRT15, ZFP90, TUBG2, PRAME, PYGL, EFNB2, CDC27P3, CYP4F8, SMPD3, GLI3, MYB, MACC1, MVP, AQP3, TXNIP, PTPN13, B2M, RET,
RAPH1, EPS8, GPNMB, TMEM176B, INAVA, TUBA4A, SLC15A2, MUC20, CD59, ARHGEF37, EXOC6B, GLYATL2, ECM1, AHNAK2, ADORA2B, TOPORS, SQOR, GALNT4, RNF43, SULF2, PCDHA4, SLC16A3, ADARB1, TSPAN5, RUNX1,
CAPN13, GM2A, ATP2C1, NXN, KCNS3, ENPP1, MTAP, PLCD3, ADGRF4, IDH2, CYB5R1, GSN, CFAP410, FXYD3, TRIM29, ABCG1, S100A8, ATP5PO, GALNT12, AMH, PDXK, MYORG, EAF2, ETV6, NOD2,
ABCA1, RAB3D, SORL1, PHLDB2, SUSD2, CCDC80, FMN1, THNSL2, PFKFB4, MAP3K14, FIBCD1, PLAG1, TNNI2, CASP10, ABCD3, PHLDA2, TNS1, BOC, ITSN1, MYD88, FZD4, H2AC19, AGPAT3, PRSS23, LAMC2

Down-regulated or lower (250):
ABCC3 AC234582.1 AC254560.1 ACTMAP ADCY3 ADRA1D AHCYL1 AJUBA AK4 AKR1B1 AKR1C2 AKT3 ALDH1L1 ALOX15 ALOX5 AMIGO2 AMOTL2 ANTXR1 ANXA6 ARHGEF2 ARHGEF35 ARK2C ARL11 ARL4D ASB13
ASNS ASPHD1 ATP8B2 AUTS2 B4GALNT4 B4GALT2 BAMBI BBC3 BCAM BEX2 BPIFB1 C1S C3 CADM4 CALD1 CAMK1D CBS CCDC71L CD22 CD55 CDC27P2 CDC42BPA CDH3 CEACAM6 CEBPB
CEBPD CLIP4 CLPTM1L COL27A1 COL4A2 COL9A3 CPAMD8 CREG1 CRIM1 DAZAP1 DDIT3 DDIT4 DDX21 DENND2B DHRS3 DMBT1 DNPH1 DUSP5 EDNRB EHD4 EIF6 EPOP EPPK1 FAM107B FAM20C
FBL FBLIM1 FBXW9 FCHO1 FUT3 FZD2 FZD5 GADD45A GALNT7 GCLC GDF15 GLS GPRC5B GRAMD2B HAGH HDGF HMG20B HMOX1 HSD17B14 HSPA5 ICAM1 IDI1 IFI35 IFITM2 IFITM3
IFRD1 INSYN1 IRX2-DT IRX6 IVNS1ABP JAG1 JDP2 KCNAB2 KCNN1 KCNQ2 KLF6 KRT10 KRT18 KRT4 L1CAM LARP4B LHPP LIF LMO2 LONP1 LRG1 MACROD1 MAG MAP4K4 METTL26
MGP MIIP MIR1915HG MMP15 MSTO1 MTHFD1L MUC1 MYADM MYC NAV1 NECTIN2 NFIX NOP53 NPEPL1 NR2F1 NSMF NUAK1 NUPR1 OLFM2 OPLAH OPTN OTUD1 PALM PARD3 PC
PCK2 PELI1 PEMT PEX10 PFKFB3 PFKP PGM1 PGP PHLDA1 PI3 PIM1 PKN1 PLEKHA4 PLIN4 PLK2 PPP1R14B PRICKLE4 PRNP PROSER2 PSAT1 PTMS PVR PXDC1 RAC2 RAI14
RARRES1 RASL11A RBM17 RBM42 RCAN1 RNF144B RP11-65B7.2 RP11-977G19.10 RPL18A RPS28P7 RPS2P5 RTN4RL2 S100A9 SARS1 SAT1 SCRN1 SEL1L SEL1L3 SEMA4A SEPHS1 SEPTIN5 SERINC2 SERPINE2 SESN2 SH2D3A
SH3KBP1 SHC1 SIGIRR SIRPA SLC1A5 SLC20A2 SLC22A31 SLC2A1 SLC39A14 SLC3A2 SLC6A2 SLC7A1 SLC7A11 SLC7A5 SLC8A2 SMARCD3 SMOX SOX9 SPIRE1 ST3GAL1 STC2 STEAP4 STING1 STK36 SVIL
SYK TASOR2 TBL1X TEAD2 TFPI2 THOC6 TLNRD1 TMSB4X TOX2 TRIB3 TRIM16L TRIM7 TSPAN3 UBE2J1 UNKL USP25 VARS1 VSIR VWA1 WNK2 ZBTB18 ZMYND11 ZNF467 ZNF503 ZNF778

Study: GSE120919
